LJP005 SKBR3 3H-ruxolitinib-10
Homo sapiens, Enrichr library LINCS L1000 Chem Pert

Set type: genes differentially expressed after treatment with a drug or compound
Resource: https://clue.io/

Up-regulated or higher (42):
- ACE2 (angiotensin converting enzyme 2)
- CALR (calreticulin)
- CAPG (capping actin protein, gelsolin like)
- CCL20 (C-C motif chemokine ligand 20)
- CHN1 (chimerin 1)
- CKAP4 (cytoskeleton associated protein 4)
- CXCL8 (C-X-C motif chemokine ligand 8)
- DDX3Y (DEAD-box helicase 3 Y-linked)
- DPYSL3 (dihydropyrimidinase like 3)
- EIF1AY (eukaryotic translation initiation factor 1A Y-linked)
- FABP1 (fatty acid binding protein 1)
- FLNA (filamin A)
- FOSB (FosB proto-oncogene, AP-1 transcription factor subunit)
- GPNMB (glycoprotein nmb)
- HLA-G (major histocompatibility complex, class I, G)
- HSPA5 (heat shock protein family A (Hsp70) member 5)
- ID1 (inhibitor of DNA binding 1)
- IFI44L (interferon induced protein 44 like)
- IFIT1 (interferon induced protein with tetratricopeptide repeats 1)
- ISG15 (ISG15 ubiquitin like modifier)
- KDM5D (lysine demethylase 5D)
- MAGEA12 (MAGE family member A12)
- MAGEA3 (MAGE family member A3)
- MAGEA6 (MAGE family member A6)
- MAGEB2 (MAGE family member B2)
- MCL1 (MCL1 apoptosis regulator, BCL2 family member)
- MSRB1 (methionine sulfoxide reductase B1)
- MT1E (metallothionein 1E)
- MT1F (metallothionein 1F)
- MX1 (MX dynamin like GTPase 1)
- NEFL (neurofilament light chain)
- NFKBIA (NFKB inhibitor alpha)
- NR4A3 (nuclear receptor subfamily 4 group A member 3)
- PEG10 (paternally expressed 10)
- RNF11 (ring finger protein 11)
- RPS4Y1 (ribosomal protein S4 Y-linked 1)
- SIK1 (salt inducible kinase 1)
- TBXA2R (thromboxane A2 receptor)
- TNFAIP3 (TNF alpha induced protein 3)
- TSPAN7 (tetraspanin 7)
- UBE2S (ubiquitin conjugating enzyme E2 S)
- VAT1 (vesicle amine transport 1)

Down-regulated or lower (48):
- AURKA (aurora kinase A)
- AUTS2 (activator of transcription and developmental regulator AUTS2)
- CCL19 (C-C motif chemokine ligand 19)
- CD58 (CD58 molecule)
- CDKN2A (cyclin dependent kinase inhibitor 2A)
- CLU (clusterin)
- CPSF4 (cleavage and polyadenylation specific factor 4)
- CSNK1E (casein kinase 1 epsilon)
- DCPH1 (damage control phosphatase 1)
- DIDO1 (death inducer-obliterator 1)
- DLK1 (delta like non-canonical Notch ligand 1)
- DYNLT1 (dynein light chain Tctex-type 1)
- EED (embryonic ectoderm development)
- EZH2 (enhancer of zeste 2 polycomb repressive complex 2 subunit)
- F13A1 (coagulation factor XIII A chain)
- FUBP1 (far upstream element binding protein 1)
- IGFBP4 (insulin like growth factor binding protein 4)
- INHBB (inhibin subunit beta B)
- KRT14 (keratin 14)
- KRT17 (keratin 17)
- KRT5 (keratin 5)
- LHFPL6 (LHFPL tetraspan subfamily member 6)
- LUC7L3 (LUC7 like 3 pre-mRNA splicing factor)
- MAT2A (methionine adenosyltransferase 2A)
- METTL3 (methyltransferase 3, N6-adenosine-methyltransferase complex catalytic subunit)
- MMD (monocyte to macrophage differentiation associated)
- NEAT1 (nuclear paraspeckle assembly transcript 1)
- NR2F6 (nuclear receptor subfamily 2 group F member 6)
- PLAAT3 (phospholipase A and acyltransferase 3)
- PLTP (phospholipid transfer protein)
- PTGDS (prostaglandin D2 synthase)
- RARRES1 (retinoic acid receptor responder 1)
- RBM34 (RNA binding motif protein 34)
- RBP1 (retinol binding protein 1)
- SCGB2A1 (secretoglobin family 2A member 1)
- SEH1L (SEH1 like nucleoporin)
- SFRP4 (secreted frizzled related protein 4)
- SRI (sorcin)
- TAGLN (transgelin)
- TBP (TATA-box binding protein)
- THBS1 (thrombospondin 1)
- THBS4 (thrombospondin 4)
- TMEM165 (transmembrane protein 165)
- TXNIP (thioredoxin interacting protein)
- UFM1 (ubiquitin fold modifier 1)
- XIST (X inactive specific transcript)
- ZBED5 (zinc finger BED-type containing 5)
- ZMYM2 (zinc finger MYM-type containing 2)
